Organism: Homo sapiens
Source: Harmonizome dataset LINCS L1000 CMAP Signatures of Differentially Expressed Genes for Small Molecules
Set type: small molecule perturbation
Association: gene-small molecule associations by differential expression of gene following small molecule perturbation
Measurement: gene expression by L1000 assay

Increased expression (6):
HSPA2, S100A9, SERPINF1, JCHAIN, MKNK1, MMP12

Decreased expression (3):
- NUTF2 (nuclear transport factor 2)
- FOLR1 (folate receptor alpha)
- IFI6 (interferon alpha inducible protein 6)

Gene set: BRD-A49160188_-666_MCF7_6.0_h_10.0_um
